FASTKD3
Homo sapiens, Harmonizome dataset CM4AI KOLF21J CRISPRi Gene Perturbation Atlas

FAST kinase domains 3. This gene encodes a member of a small family of Fas-activated serine/threonine kinase domain (FASTKD) containing proteins that share an amino terminal mitochondrial targeting domain and multiple carboxy terminal FAST domains as well as a putative RNA-binding RAP domain. The members of this family are ubiquitously expressed and are generally most abundant in mitochondria-enriched tissues such as heart, skeletal muscle and brown-adipose tissue. Some members of this protein family may play a role in apoptosis. The protein encoded by this gene interacts with components of the mitochondrial respiratory and translation networks. A pseudogene of this gene is also present on chromosome 5. Alternative splicing results in multiple transcript variants. [provided by RefSeq, Jan 2013] (NCBI Entrez Gene Database, 79072)

Set type: gene perturbation
Association: gene-gene perturbation associations by differential expression of gene A following perturbation of gene B
Measurement: gene expression by RNA-seq

Increased expression (239):
FER1L6, TRIM15, GFRA3, HES7, HES3, SOX14, PCDHGB3, TBX15, SLC25A45, KCNJ9, ZNF107, NANOS2, CABP4, CFHR3, CCDC116, ZACN, CD93, SLC5A7, USP26, SCGN, MS4A4E, SCG2, SCN2B, PAX6, LYVE1,
APOA2, RLN1, CLEC5A, OCSTAMP, NPIPA7, CPLX1, IKZF3, NMUR2, TECTA, RNASE6, BTBD16, CPB2, OR7A17, DMRTC1B, CCL3L3, MFAP5, ARSF, SLC9C2, RFPL3, ANKRD34A, TRPV6, RPL3L, MS4A14, NPR3, LOC124900192,
GPRASP3, ANGPTL8, SPATS1, GBP4, SOHLH1, MYH7, MGAM, SPEM1, SLC2A5, ANO3, CBLIF, DEFB131B, LOC107986837, COXFA4L2, SPATA31G1, EPCIP, DUSP13B, SPMIP3, LOC124903233, LHFPL7, UBE2L5, GSTT4, TMPRSS7, BDKRB1, MYEOV,
NHLRC1, CACNA1S, TMEM235, ANXA13, ZNF436, LIPJ, OR2A1, LBHD1, OR2A25, ZNF98, APOBEC1, C1QTNF1, WNT16, ABCA8, IL16, ROPN1, ABCB11, ASIC3, MPPED1, VCX3A, NR0B1, S100P, TAS2R5, CD33, HUS1B,
NACA2, KRT3, PTPN22, PCDHGB4, PTGIR, GOLGA8R, AICDA, ZC3H12D, TIGIT, STAB1, TBPL2, ZMYND10, GDPD4, GDPD3, CABP7, B4GALNT1, PTPN20, ARHGAP20, ZNF703, ALDH3B1, FAM209B, CDH19, ENTPD3, TEKT5, NPBWR1,
TEKT2, KAZALD1, CER1, RESP18, PATE4, BTNL3, KLK15, KLK12, ZNF541, UTS2R, GPR61, CSF3R, MNX1, KLHL10, XCR1, ADAM29, LAMB4, LYST, ETV3L, LMX1A, CCDC78, NLRP5, PPP1R14C, ADRA2B, SLX1A,
MB, ASCL1, SLC36A2, ST18, ROS1, SP100, CMPK2, LAMP3, NUTM2D, SLC51B, IGIP, FITM1, SNTN, FOXP3, FUT3, EPHA3, ARMCX6, APOA1, MDN1, WFDC2, FAT2, ASB14, NXPH4, ECM2, ZBBX,
ETV1, SEC22C, ST6GALNAC5, RNASEL, PCDHGB1, EFCAB10, CTTNBP2NL, YIF1A, PPRC1, RMI2, TRAPPC4, PAPOLG, KCTD11, MAP7, FAM222A, FRMPD2, ANXA9, ZNF70, CPED1, DRD3, GIPC2, AKR1C2, RASSF10, CBX7, RCOR3,
ENSA, MPP7, SCAMP2, ZNF597, RTRAF, RNMT, DOCK2, HSD17B13, C1orf50, KIF25, KDM4B, HAUS8, MYO1C, ACADM, DMXL2, RPL37, B9D2, UQCC4, MED25, LTN1, TOB2, ABHD3, DYNC2I1, HOOK3, ZNF721,
OSTC, ZNF670, AIRIM, SLC2A12, RPL21, SMIM29, TYMS, CCDC120, FUCA2, TTC23L, ABHD8, NUFIP2, SETD1B, MCCC2

Decreased expression (142):
- AP5S1 (adaptor related protein complex 5 subunit sigma 1)
- KLRK1 (killer cell lectin like receptor K1)
- TAS2R31 (taste 2 receptor member 31)
- C6orf163 (chromosome 6 open reading frame 163)
- CXCR4 (C-X-C motif chemokine receptor 4)
- H3-7 (H3.7 histone (putative))
- HNRNPH3 (heterogeneous nuclear ribonucleoprotein H3)
- TTLL10 (tubulin tyrosine ligase like 10)
- ZNF575 (zinc finger protein 575)
- TEX11 (testis expressed 11)
- OXT (oxytocin/neurophysin I prepropeptide)
- ALOX15 (arachidonate 15-lipoxygenase)
- GRIN1 (glutamate ionotropic receptor NMDA type subunit 1)
- MAEL (maelstrom spermatogenic transposon silencer)
- IER5L (immediate early response 5 like)
- KCNH1 (potassium voltage-gated channel subfamily H member 1)
- SCGB1A1 (secretoglobin family 1A member 1)
- ACTG2 (actin gamma 2, smooth muscle)
- CFAP74 (cilia and flagella associated protein 74)
- GP1BA (glycoprotein Ib platelet subunit alpha)
- C10orf90 (chromosome 10 open reading frame 90)
- SIX1 (SIX homeobox 1)
- MBLAC1 (metallo-beta-lactamase domain containing 1)
- ABCB1 (ATP binding cassette subfamily B member 1)
- ZBTB42 (zinc finger and BTB domain containing 42)
- SLC2A7 (solute carrier family 2 member 7)
- ZNF658 (zinc finger protein 658)
- TP53INP2 (tumor protein p53 inducible nuclear protein 2)
- KRT86 (keratin 86)
- GBX2 (gastrulation brain homeobox 2)
- GNGT2 (G protein subunit gamma transducin 2)
- NMUR1 (neuromedin U receptor 1)
- SQOR (sulfide quinone oxidoreductase)
- PHOX2A (paired like homeobox 2A)
- CMKLR1 (chemerin chemokine-like receptor 1)
- SPATA20 (spermatogenesis associated 20)
- CDH22 (cadherin 22)
- ARL13A (ARF like GTPase 13A)
- ASB18 (ankyrin repeat and SOCS box containing 18)
- EPHA5 (EPH receptor A5)
- SPHKAP (SPHK1 interactor, AKAP domain containing)
- OR10AG1 (olfactory receptor family 10 subfamily AG member 1)
- FGF8 (fibroblast growth factor 8)
- ATP8B4 (ATPase phospholipid transporting 8B4 (putative))
- TAS1R1 (taste 1 receptor member 1)
- CD27 (CD27 molecule)
- CPHXL (cytoplasmic polyadenylated homeobox like)
- FBLL1 (fibrillarin like rRNA 2'-O-methyltransferase 1)
- USP35 (ubiquitin specific peptidase 35)
- ZNF487 (zinc finger protein 487)
- STX7 (syntaxin 7)
- TRIT1 (tRNA isopentenyltransferase 1)
- FAM114A1 (family with sequence similarity 114 member A1)
- KRR1 (KRR1 small subunit processome component)
- ZSCAN16 (zinc finger and SCAN domain containing 16)
- ASNSD1 (asparagine synthetase domain containing 1)
- DEPDC1B (DEP domain containing 1B)
- MTCL1 (microtubule crosslinking factor 1)
- TPCN1 (two pore segment channel 1)
- ASPNAT (aspartate N-acetyltransferase)
- RNF13 (ring finger protein 13)
- PIGBOS1 (PIGB opposite strand 1)
- SLCO4C1 (solute carrier organic anion transporter family member 4C1)
- CRACR2B (calcium release activated channel regulator 2B)
- BACE2 (beta-secretase 2)
- PLAC8 (placenta associated 8)
- NLRC4 (NLR family CARD domain containing 4)
- SETD3 (SET domain containing 3, actin N3(tau)-histidine methyltransferase)
- NTRK3 (neurotrophic receptor tyrosine kinase 3)
- ANPEP (alanyl aminopeptidase, membrane)
- MTRR (5-methyltetrahydrofolate-homocysteine methyltransferase reductase)
- DNAH1 (dynein axonemal heavy chain 1)
- CSPG4 (chondroitin sulfate proteoglycan 4)
- CALY (calcyon neuron specific vesicular protein)
- PCDHGA5 (protocadherin gamma subfamily A, 5)
- TMEM171 (transmembrane protein 171)
- PSMD10 (proteasome 26S subunit, non-ATPase 10)
- OLFML2B (olfactomedin like 2B)
- TMEM185B (transmembrane protein 185B)
- ZDHHC12 (zDHHC palmitoyltransferase 12)
- CNTNAP1 (contactin associated protein 1)
- MED27 (mediator complex subunit 27)
- GNA13 (G protein subunit alpha 13)
- NUMBL (NUMB like endocytic adaptor protein)
- C2orf81 (chromosome 2 open reading frame 81)
- NR1I2 (nuclear receptor subfamily 1 group I member 2)
- ITGA9 (integrin subunit alpha 9)
- E2F7 (E2F transcription factor 7)
- GJA1 (gap junction protein alpha 1)
- INO80E (INO80 complex subunit E)
- SHOC1 (shortage in chiasmata 1)
- TMEM98 (transmembrane protein 98)
- VRK1 (VRK serine/threonine kinase 1)
- ZFP36 (ZFP36 zinc finger CCCH-type)
- UBE2Z (ubiquitin conjugating enzyme E2 Z)
- NLRC5 (NLR family CARD domain containing 5)
- SMKR1 (small lysine rich protein 1)
- CSK (C-terminal Src kinase)
- SERF1B (small EDRK-rich factor 1B)
- MMRN2 (multimerin 2)
- CORIN (corin, serine peptidase)
- CDK1 (cyclin dependent kinase 1)
- CCDC144A (coiled-coil domain containing 144A)
- RAB11FIP4 (RAB11 family interacting protein 4)
- AMZ1 (archaelysin family metallopeptidase 1)
- CSTF1 (cleavage stimulation factor subunit 1)
- PLEKHB2 (pleckstrin homology domain containing B2)
- MSH2 (mutS homolog 2)
- PPP1R3B (protein phosphatase 1 regulatory subunit 3B)
- PTPRK (protein tyrosine phosphatase receptor type K)
- TOGARAM2 (TOG array regulator of axonemal microtubules 2)
- MOB2 (MOB kinase activator 2)
- DCLRE1C (DNA cross-link repair 1C)
- VPS25 (vacuolar protein sorting 25 homolog)
- MAP3K1 (mitogen-activated protein kinase kinase kinase 1)
- MYCN (MYCN proto-oncogene, bHLH transcription factor)
- SOX11 (SRY-box transcription factor 11)
- SREK1 (splicing regulatory glutamic acid and lysine rich protein 1)
- EFS (embryonal Fyn-associated substrate)
- ADCY1 (adenylate cyclase 1)
- ANGEL2 (angel homolog 2)
- SEMA3B (semaphorin 3B)
- TMEM121B (transmembrane protein 121B)
- IL17C (interleukin 17C)
- DNPH1 (2'-deoxynucleoside 5'-phosphate N-hydrolase 1)
- PKP2 (plakophilin 2)
- SMYD2 (SET and MYND domain containing 2)
- ARHGAP35 (Rho GTPase activating protein 35)
- TBC1D32 (TBC1 domain family member 32)
- SEPTIN9 (septin 9)
- LRGUK (leucine rich repeats and guanylate kinase domain containing)
- CIART (circadian associated repressor of transcription)
- HSPA12A (heat shock protein family A (Hsp70) member 12A)
- ICOSLG (inducible T cell costimulator ligand)
- ETFRF1 (electron transfer flavoprotein regulatory factor 1)
- OLFM2 (olfactomedin 2)
- CDCA3 (cell division cycle associated 3)
- AVL9 (AVL9 cell migration associated)
- GOLGA8B (golgin A8 family member B)
- PURB (purine rich element binding protein B)
- ARFGAP3 (ARF GTPase activating protein 3)
- E2F2 (E2F transcription factor 2)
